# CDKN1B

Organism: Homo sapiens
Source: CM4AI KOLF21J CRISPRi Gene Perturbation Atlas, Harmonizome

Up-regulated genes (250):
ACSM5, ACTN4, ADGRE3, AKR1D1, ALDH16A1, ALOX15B, ALPG, AP1M2, AP3S1, ART1, ASGR2, ASXL1, ATP10B, AUTS2, AWAT1, BHLHA9, BPTF, C1orf141, C1orf146, C20orf202, C2CD4D, CALML6, CCDC27, CCR6, CCR8,
CD300E, CELA2A, CFAP299, CHRNA2, CHRNA9, CHRNB3, CIITA, CIP2A, CISH, CLPSL1, CNTN3, CNTROB, COL19A1, COL9A2, COPZ2, CPB2, CREB3L3, CRH, CRYGB, CYP2D6, CYP2E1, CYP3A4, DCSTAMP, DLEC1, DLX4,
DMRTB1, DOK2, DPP8, DPRX, DUSP29, DYNLT2, EBI3, EFCAB9, EFCC1, EGFLAM, EI24, EIF3E, ELAVL4, ENPP7, ENTHD1, EPHA5, EPO, ERAS, ERCC6L, ERICH6B, ESPNL, EXOC1L, F2RL2, FAM187B, FAM222A,
FAM78A, FAM81B, FAM9C, FBXL8, FGF7, FGF8, FIS1, GARIN1A, GBA3, GCNT4, GNLY, GPR146, GPR179, GPRASP3, GPRC5A, GRM7, GRTP1, HAPLN2, HBZ, HDC, HES7, HHIPL1, HNF4G, HPDL, HRCT1,
HRH1, HRH3, HSD17B13, HSPA1L, HTR1B, HTR1E, ID3, IGFBP7, IMPG2, INTS2, IP6K1, IPCEF1, IRF4, IRX1, ISL2, JCHAIN, KANSL2, KCNS1, KCTD21, KLHL34, KLRF1, KY, LAMB3, LAMP3, LBHD1,
LEP, LHFPL7, LPA, LRRC25, LRRC3, LRRC38, LRRN4, LTF, LTK, LUZP4, LY6G5C, MAFG, MAG, MAGEB17, MAGIX, MAMDC2, MED22, MINAR2, MIXL1, MMP26, MRPL22, MRPL35, MS4A13, MSC, MYOM2,
NAXE, NBR1, NDUFA3, NDUFAF2, NEDD8, NPPC, NSUN2, OCIAD1, OR10A2, OR2A1, OR52H1, OR9A4, P2RX2, P2RY6, PABPC1L2B, PANK4, PATE2, PCDHA13, PCDHGA11, PCOLCE2, PDCD1LG2, PEAK3, PGRMC1, PHOSPHO1, PODN,
POPDC2, POTEF, PPP1R27, PPP3R2, PPP4C, PRIM2, PRKAR1B, PSCA, PTGDR, PTGER2, PTH2, PXDC1, RBFOX2, RFC4, RFX7, RNF113B, ROBO4, RPA4, RSPO2, RXFP2, S100G, SELENOS, SERINC4, SETD2, SFTPB,
SHISAL1, SHLD3, SIM2, SLC25A23, SLC26A3, SLC6A2, SMIM23, SMIM41, SOX1, SPACDR, SPAG8, SPINK13, SPINK8, ST18, STAP1, SYNE3, SYT5, TAF10, TAL1, TBX1, TCIM, TEX11, TEX35, TEX52, TEX53,
TFEB, TGM5, THPO, THSD8, TMEM213, TMEM37, TMEM45B, TMIGD3, TNFSF4, TOMM20, TPK1, TPPP2, TRADD, TRNT1, TRPM2, TSLP, TUBG2, TUNAR, USPL1, UTS2R, VAX2, WDR47, WNK4, XK, ZBP1
